Gene set: Trip12 KO mouse GSE27527 sample 1669
Species: Mus musculus
Database: Enrichr library Gene Perturbations from GEO
Study: GSE27527
Set type: genes differentially expressed after knockdown, knockout, mutation or overexpression of the named gene
Resource: http://www.ncbi.nlm.nih.gov/geo/

Up-regulated or higher (277):
Tafa2, Slc6a12, Clec4e, Slc15a1, Slc3a1, Vnn1, 2310043M15Rik, Ebf4, A130040M12Rik, Ptx4, Mgat4c, 4930453L07Rik, Mab21l4, Grem1, Lrrn4cl, Edn1, Ahnak2, Tmem14a, A930026I22Rik, Aire, Xaf1, Ache, AB041806, Nnmt, Guca2a,
Was, Mamdc2, Pramel7, Ptpn22, Cdh11, AI464196, Dnai1, Pde6c, Aard, Flicr, Hnmt, Egfl6, Dcst1, Slc37a2, Vgll3, Mmp13, Gjb4, AF366264, Stk33, Scn10a, 1810006J02Rik, 9630021D06RIK, Klhl42, Catsperd, Dhrsx,
Spmip11, Irx1, Marchf11, Gm5463, Gm16527, Hpse, E030042N06Rik, Msln, Fez1, Twist2, 4930517O19Rik, Gtsf1, AU015836, Serpina1c, D2Ertd282e, Ifi27, Dubr, Casq1, Fbp2, Gm10034, 2810430I11Rik, Taf7l, Vpreb1b, 1700026J12Rik, Tmem45b,
1700111E14Rik, Hoxc13, Ninj2, A930035D04Rik, Cypt12, Lrriq4, Grp, Gm15527, 9330118I20Rik, Gpr15lg, Sbsn, 9330184L24Rik, Ces2b, Mras, C230014O12Rik, 4930570B17Rik, H3c14, S100a8, Npy4r, D2Ertd623e, P3h3, Trim63, Mir155, 4930562D21Rik, Cntln,
Lce3f, Vegfc, Csf2rb2, Cacna2d3, Srrm4os, Nlrp9a, Stambpl1, Kdelr3, Mst1, Spata25, Cd83, 1810062O18Rik, Ppp1r36, Gng7, LOC100503005, 7030407E18Rik, Gpat3, Lce1f, Tnfrsf18, Ltb4r2, Ctla2a, Chat, Gpx8, 9430087N24Rik, Atosb,
Sh3tc1, Ccdc122, Prl3d2, Sphk1, Glrb, Akr1c18, Pbld1, Cited1, 6330407A03Rik, Efcab9, Krt31, Lxn, C80865, Prl8a9, Mmp12, Nmnat2, Zfp605, Mospd1, C86090, Sprr2h, Gm7420, Hoxc9, Tll1, Dazl, 4930563J15Rik,
AU015723, Cd68, Krt20, Ankrd9, 4930588G05Rik, Chd5, 1110020C17Rik, Misp, Abcc3, Mex3b, Nherf4, Susd2, Ifitm6, Cidea, 1110046J04Rik, AU018091, Calcoco2, D14Ertd16e, U90926, Erich6, Nkain4, D10Wsu159e, Nppb, Lce1h, Mmp10,
Sprr1a, Foxp3, Adamts7, 1700007J10Rik, Spata1, 4930524B15Rik, Coxfa4l3, 9630017O17, Gli1, Rin2, Zfp133-ps, Gzme, Plet1os, Klf14, Prl3d1, Matn1, 2310007J06Rik, Nucb2, Mcpt8, 9130008F23Rik, Htr6, C030013E06Rik, Tnfrsf14, 2510016G02RIK, Fut4,
Phldb2, Mlana, Crct1, Ino80dos, H2-T23, Serpinb1b, Cpz, Tmem260, B930093H17Rik, Lilrb4a, 4930516K23Rik, Vwce, Tfpi, 2310076G05Rik, Col24a1, Gm10699, Gm19600, Hoxc10, Mybpc2, Hoxb9, Oas2, Slc5a1, 3110027N22Rik, Ms4a10, 6330565B04Rik,
Hck, Adam12, Fam81a, Hmga2-ps1, Trgv3, 4930444M15Rik, Tm9sf5, Ccl5, 5730492I20RIK, Itpripl2, Taf7l2, Bpifb5, Cdh17, Prmt8, Mmp9, AA408213, Grem2, Gjb5, Selenbp1, 4932441J04Rik, Rgs1, H2-Q8, Slc10a6, Pecam1, Bcl2l15,
Lrrc15, Tmprss5, Pcolce2, Ankrd1, Or52z1, Irx2, Gzmd, SIGLEC5, Vmn1r43, Il13ra2, C1s1, Fbxo2, Mmrn2, Cobl, Cd52, Slc26a4, AA589418, Plcxd2, D030051J21Rik, Negr1, Ctxnd1, Irf7, Fpr2, Aldh1l2, Clec12b,
Otop1, Afap1l2

Down-regulated or lower (323):
1110006E14RIK, 1200007C13Rik, 1700012A03Rik, 1700013G24Rik, 1700060J05Rik, 1700108F19Rik, 3010003L21Rik, 3100003M19Rik, 3110040M04Rik, 4833417C18Rik, 4921508M14Rik, 4921511I17Rik, 4922502B01Rik, 4930443O20Rik, 4930500A05Rik, 4930555B11Rik, 4930563E18Rik, 4930591A17Rik, 4933414I06Rik, 4933422A05Rik, 4933440K10Rik, 5430414B19Rik, 6230424C14Rik, 6720418B01Rik, 8030425K09Rik,
9430069I07Rik, 9530001P21Rik, A730009E18Rik, A830080L01Rik, AA386476, Aass, Abcc2, Abra, Acot1, Actc1, Agtr2, AI413759, AI956758, Aldh1b1, Alox15, Ap1s3, Arhgef16, Asb4, Asgr1, Atp8b1, AU015263, AU015741, AU022194, B830012L14Rik, B930012P20Rik,
BC023969, BC080696, Bckdhb, Bcl6b, Bend3, Bicdl1, Bicdl2, Bnipl, C030044O21Rik, C79946, C87487, Ca2, Ca3, Ca4, Carlr, Carm1, Cbln4, Cbr3, Ccdc121, Ccdc17, Ccdc77, Cd276, Cdc50b, Cep290, Ces1e,
Cfc1, Chst15, Cib3, Cldn3, Cldn6, Cldn7, Clec4g, Cnn1, Crb3, Crispld1, Crygs, Cyp26a1, Cyp2j13, Cysltr1, D030041H20RIK, D10Ertd755e, D1Ertd646e, D230044B12Rik, D3Ertd229e, D5Buc30e, D930003E18Rik, Dancr, Defa24, Defa4, Dgkk,
Dkk1, Dnah7a, Dnmt3a, Dnmt3b, Dppa3, Dync2i2, E130002L11Rik, Elmo3, En2, Epcam, Esrp1, Etv2, Fbxo16, Fgd2, Fgf15, Fgf5, Fgf8, Firre, Fndc3c1, Fndc4, Foxq1, Fthl17-ps1, Fut9, Gabra4, Gal3st1,
Gbp2b, Gdf1, Gldc, Glod5, Gm10710, Gm11627, Gm11651, Gm11783, Gm13112, Gm13648, Gm15234, Gm16136, Gm16233, GM17776, Gm1976, Gm4117, Gm6176, Gm6936, Gm7444, Gm8096, Gm9, Gm9564, Gm9725, Gnat2, Gpld1,
Gprasp2, Grb7, Gsc, Gstt2, Hesx1, Homer1, Hopx, Hoxaas2, Hpdl, Hyal6, Ifrd2, Igf2bp3, Igsf9, Il4i1b, Il5ra, Ina, Insyn2b, Irs4, Isyna1, Itln1, Jkampl, Jph4, Kcnk1, Kcnmb4os1, Kcnn2,
Kprp, Krt18, Krt7, Krt8, Ldoc1, Lef1, Lefty1, Lgr4, Lhpp, Lhx1, Lin28b, Lingo3, Lpcat2b, Lrp4, Lrrc3b, Ltb, Macc1, Mageb3, Magohb, Maob, Mapk12, Marveld2, Mcrip2, Meioc, Mettl21e,
Mir1949, Mirg, Mixl1, Mlf1, Mos, Mpl, Mss51, Myb, Myh3, Myrf, Nefl, Nefm, Ngp, Nrg4, Nudt19, Nxf3, Ocln, Or10d5j, Otx2, Panct2, Parp16, Pcbp4, Pdcl2, Pde4d, Pdzd4,
Peg10, Pgap3, Ggt1, Phlda2, Pim2, Pipox, Pir, Pitx2, Pkdcc, Platr30, Plch1, Pnma5, Pou3f1, Pprc1, Prodh, Prom1, Prtg, Psors1c2, Ptpn4, Ptprr, Rab25, Rasef, Rbmy, Reep6, Rex2,
Rhox2a, Rhox4e, Rhpn2, Rimkla, Rps6ka6, Rsph4a, Rspo1, Cabp1, Scnn1b, Serpina3m, Sfrp2, Sp5, Sh2b3, Siglech, Six1, Slc16a1, Slc23a1, Slc27a5, Slc35d3, Slc40a1, Slc43a1, Slc5a4b, Slc6a15, Slc7a3, Slco1c1,
Sms, Snhg14, Snhg4, Snx31, Spata2l, Spib, Sprr2a1, Sprr2a2, Srgap1, St6gal2, Stap2, Stk26, Syce3, Sycp3, T, Tcfl5, Tead2, Tenm4, Timm9, Tjp3, Tlcd3b, Tmem270, Tmem53, Tmem54, Trh,
Trim67, Tspan2, Tsx, Ttc22, Uba1y, Urb2, Usp26, Vrtn, W91776, Wdr89, Wnt8a, Xkr6, Xlr3b, Xlr4c, Xlr5a, Zbbx, Zbtb8a, Zfp280c, Zfp389, Zfp930, Zic2, Zic5, Zmat1
